Organism: Homo sapiens
Source: Enrichr library LINCS L1000 Chem Pert
Set type: genes differentially expressed after treatment with a drug or compound
Resource: https://clue.io/

Up-regulated or higher (23):
ADH5 ARID4B ASAP2 C2CD5 C5 CDHR1 CEP97 CHCHD7 GGCX KATNA1 KCNMA1 LOX LSM14A MVB12B NPEPL1 PIH1D1 PKLR PPP1R14B RELB RPA1 RREB1 SOX4 ZNF329

Down-regulated or lower (8):
- FHL2 (four and a half LIM domains 2)
- BABAM2 (BRISC and BRCA1 A complex member 2)
- TMEM267 (transmembrane protein 267)
- APRT (adenine phosphoribosyltransferase)
- ZNF91 (zinc finger protein 91)
- CRB1 (crumbs cell polarity complex component 1)
- ABCA3 (ATP binding cassette subfamily A member 3)
- CEP135 (centrosomal protein 135)

Set: CPC003 PC3 6H-ivermectin-10.0
